# RIOK3

Organism: Homo sapiens
Source: Harmonizome dataset LINCS L1000 CMAP CRISPR Knockout Consensus Signatures
Set type: gene perturbation
Association: gene-gene associations by differential expression of gene A following perturbation of gene B
Measurement: gene expression by L1000 assay

RIO kinase 3. This gene was identified by the similarity of its product to the Aspergillus nidulans SUDD protein, an extragenic suppressor of the heat-sensitive bimD6 mutation that fails to attach properly to the spindle microtubules at a restrictive temperature. The specific function of this gene has not yet been determined. [provided by RefSeq, Jul 2008] (NCBI Entrez Gene Database, 8780)

Increased expression (249):
GNAS, ASS1, WFDC2, IFITM1, AQP3, EIF5A, CFI, MUC16, RNF167, PTN, IFITM3, POLR2D, TFPI2, C3, GABRP, HLA-DQA1, DLK1, DOK5, RGS4, AKR1C2, ARID4A, MSLN, CFB, GTPBP8, AHCY,
HSPA8, KRT19, FABP7, FOLR1, NPY, SERPINA1, ACTG2, SERPINF1, LPAR6, EMX2, MDK, MEIS1, MOXD1, RAMP1, THBS2, HOXD1, PRMT1, ERGIC3, SSR4, NSDHL, MMP10, OXA1L, SCGB1A1, APOC2, RARRES1,
CXCL14, MEN1, IFITM2, GYPC, AP1S2, HSPA1A, NIBAN1, GPC3, CHRDL1, POLR1D, TCTA, CXADR, SPON1, SLC34A2, MAGT1, SERPINA3, PLN, ACP5, TNFSF10, COG7, ANOS1, PEG3, ARMCX1, IFRD2, MPZL2,
TXNDC9, RPS4Y1, TMOD1, DNAJC15, LGMN, LGALS9, C14orf132, SLC25A6, PEG10, CEMIP, DHRS3, IGFBP2, GPX1, KRT5, MAL, CLDN7, ALDH1A3, CYB5R2, RFTN1, PIPOX, ADH1B, CAMK2N1, BBOX1, GLUL, CP,
VWA5A, TSPAN1, FOXG1, TNNC1, AOC1, KRT13, C1orf54, RNASET2, OAT, CX3CL1, EIF3K, COPS7A, AK4, SST, SPATS2L, SAMD4A, PSMD10, NRN1, CDH6, L1CAM, A2M, DEPP1, MBOAT7, TUBB2A, POLR2L,
FXYD1, TOX, MRPL19, RGS10, CYP27A1, CD58, ANPEP, CLDN10, IL17RB, ISOC2, SNHG32, EMP1, CRABP1, STMN2, MMP7, ASPN, SCAND1, GCHFR, LGALS3, FZD4, PDIA6, NPR1, PLLP, PLAT, RPS14P3,
HAMP, ELF3, CD9, RIPK4, SERPINB6, NPC2, BIN1, PLA2G2A, NDUFB7, H1-2, CLDN3, LYPD1, EYA2, CYBA, PODXL, DKK1, SCGB2A1, SIGIRR, TIMM8B, SEMA3B, LY86, SLPI, SCNN1A, RPL36, CNTN1,
GATC, TACSTD2, PLEKHJ1, C2, LYN, ESRP1, HPRT1, UFM1, EPRS1, SLC5A6, CD52, FOXC1, COX7A2L, RNH1, VSNL1, CCN2, MAOB, SSR3, RPL14, SUMO3, NEFH, FMO2, ASRGL1, AKR1C1, EIF2S3,
CHCHD7, NCKAP1L, PRSS8, S100A14, DENND2B, HS3ST2, QPRT, TMED9, RETREG1, HDAC9, DEFB1, AGT, EIF3F, LAMP3, ESD, TAGLN2, DIDO1, GAP43, CHGB, EPS8L2, SRPX, SDF2L1, LAMP5, GPX3, SECTM1,
SPIN1, IMPDH2, MYL6B, DDOST, EEF1B2, ETHE1, PAMR1, GANAB, FST, PSME1, LY6E, NONO, SPOCK2, STEAP3, CYP1A1, PADI2, MCOLN1, TSPAN8, IGF1, NSA2, PACSIN3, RNF125, ISG15, IGBP1

Decreased expression (248):
SCGB2A2, CXCL9, MAP7, CLC, ELANE, ACSL1, SRGN, MAGEA3, TFF1, PRG2, GOLM1, SCGB1D2, WSB1, PIP, TFF3, CXCL13, NOTCH2, CXCL10, LUC7L3, ANO1, HMGCS2, ARG1, MS4A3, MTCL1, CBX1,
LEF1, S100A12, S100P, ARID4B, HLTF, NOTCH2NLA, TOB1, GBP1, SLC39A6, MNDA, PLCB4, HMG20B, DUSP5, RNASE2, CSF2RB, COL15A1, DMXL2, MYO6, CEP170, CTSG, KAT2B, TRIB3, PLXNC1, TPSAB1, TCN1,
MPO, CRISP3, CEACAM8, ATG3, FBXL5, CA12, FABP4, TBC1D9, GALNT10, RHOB, DEFA4, ANXA3, HSPA4L, PFKFB3, PAWR, GOLGA8A, STC2, FCGR3B, CEACAM6, PNISR, ITPRID2, LYZ, FBN1, CPA3, NBPF10,
TBC1D9B, COL5A2, AGR2, CYFIP2, ZEB1, AIM2, CXCL5, UAP1, HEPH, CENPU, MSL2, NAV3, PCNA, CDK17, SCUBE2, SH3BGRL, SLC20A1, PTCH1, AMPD2, TPD52, THAP9-AS1, CCDC92, RABEP2, BLTP1, SLC38A1,
DMTF1, PWP1, SEMA6A, ITGAV, RPS6KA5, AZGP1, HACD3, APOLD1, PIAS3, TMEM45A, CHPT1, SIK1, RAI14, GSTA1, ALCAM, VPS13C, CAV2, STAT1, CXCL11, GATM, COL4A3, EIF4G1, DHX40, AHNAK, VCAM1,
VEGFC, GNG12, MARCHF8, JADE1, NTS, CCP110, MYB, ERBIN, MGAM, GFPT1, HSPB8, PAN2, UGT2B15, AHCYL1, APBB2, TASOR2, HECA, PDE10A, YY1AP1, FKBP4, EREG, UPF3A, DSC1, MSANTD2, PPP3CA,
HDC, PRTN3, AZF1, PIK3CB, ELP1, PHACTR2, CTSL, ANKMY2, ENAH, TMEM134, SLC16A4, RTN4, RNASE3, GBP2, ANKS1A, UGT2B28, SRSF11, RAB11A, ADAM9, PMP22, TMEM106C, SAFB2, DSC2, USP33, IDE,
NETO2, LYST, OGA, HAL, HMGB2, DNAJA3, MED13L, SLC39A14, SECISBP2L, SPAG9, SULT1C2, FA2H, TNFAIP6, ZBTB11, ZC3H11A, DDX3X, WWC3, CD55, NSD2, ZNF267, UBE2E1, HNRNPA2B1, AZU1, TAX1BP1, ANKRD10,
LRP4, USP1, SLC7A7, USP48, PHC2, SAP30, PPFIA1, TAOK3, TSC2, ATP2A3, VPS13A, CALML3, ZBTB20, MCL1, LGALS4, AKR1B10, RTN3, MAP1LC3B, BEX3, CSRP3, MTA1, NIT2, SERPINE2, GUSBP3, SLC30A1,
CTSZ, ATP8B1, DSG1, BCAT2, CD40, CCL19, DNAJC13, EGLN3, ZNF638, NKTR, ZDHHC17, POMZP3, RCHY1, RALGPS2, RAPGEF4, BIRC3, RUNX3, TAP1, SRRM2, RASSF2, RUFY3, WIPF1, RBM26

Link: https://ncbi.nlm.nih.gov/gene/8780
